CPC006 HT29 24H-pd 98059-10.0
Homo sapiens, Enrichr library LINCS L1000 Chem Pert

Set type: genes differentially expressed after treatment with a drug or compound
Resource: https://clue.io/

Up-regulated or higher (37):
AASS, ADAMTS8, ALDH4A1, BTF3P11, CASP1, CEP76, COL4A3, CYP2E1, DDB2, DMWD, DYNC1LI2, EID1, EPRS1, FLJ42627, GNAO1, GNG5, GTF2H2B, GTF2H3, IGSF3, IL16, INF2, JMJD7, KCND2, KDM4A, LAIR1,
LINC00574, LONP2, LRCH1, MSX1, NBN, NEU2, PATZ1, PHKA1, PPP2R5D, PRL, SORBS3, ZSWIM8

Down-regulated or lower (46):
- DAZAP1 (DAZ associated protein 1)
- BHLHE40 (basic helix-loop-helix family member e40)
- NFKBIA (NFKB inhibitor alpha)
- DDIT4 (DNA damage inducible transcript 4)
- FAM215A (family with sequence similarity 215 member A)
- ARFRP1 (ARF related protein 1)
- CD44 (CD44 molecule (IN blood group))
- AURKA (aurora kinase A)
- ZNF93 (zinc finger protein 93)
- DNAL4 (dynein axonemal light chain 4)
- ZYX (zyxin)
- SEC22B (SEC22 homolog B, vesicle trafficking protein)
- ZZEF1 (zinc finger ZZ-type and EF-hand domain containing 1)
- ZNF79 (zinc finger protein 79)
- HS3ST1 (heparan sulfate-glucosamine 3-sulfotransferase 1)
- ZNRF4 (zinc and ring finger 4)
- ZRSR2 (zinc finger CCCH-type, RNA binding motif and serine/arginine rich 2)
- CADM4 (cell adhesion molecule 4)
- AMACR (alpha-methylacyl-CoA racemase)
- CPOX (coproporphyrinogen oxidase)
- CDC40 (cell division cycle 40)
- CPNE6 (copine 6)
- ARHGAP33 (Rho GTPase activating protein 33)
- DMP1 (dentin matrix acidic phosphoprotein 1)
- FGFR2 (fibroblast growth factor receptor 2)
- ZSCAN12 (zinc finger and SCAN domain containing 12)
- PSMA7 (proteasome 20S subunit alpha 7)
- GM2A (ganglioside GM2 activator)
- ZNF839 (zinc finger protein 839)
- PTPRF (protein tyrosine phosphatase receptor type F)
- ZSCAN16 (zinc finger and SCAN domain containing 16)
- ZNHIT1 (zinc finger HIT-type containing 1)
- EPHA7 (EPH receptor A7)
- ATF4 (activating transcription factor 4)
- ZNF84 (zinc finger protein 84)
- SESN1 (sestrin 1)
- ZPBP (zona pellucida binding protein)
- ZP2 (zona pellucida glycoprotein 2)
- SH3BP5 (SH3 domain binding protein 5)
- FAM149B1 (family with sequence similarity 149 member B1)
- GYG2 (glycogenin 2)
- CTTN (cortactin)
- POLR1HASP (POLR1H antisense, pseudogene)
- HSP90AB1 (heat shock protein 90 alpha family class B member 1)
- BCLAF1 (BCL2 associated transcription factor 1)
- MVB12B (multivesicular body subunit 12B)
